GSE196012_1_v_0_brap_mouse
Mus musculus (genes given as human orthologs), Harmonizome dataset RummaGEO Gene Perturbation Signatures

liver wildtype strain c57bl/6 age 18 weeks old wild type left lobe vs liver brap knockout strain c57bl/6 age 18 weeks old left lobe (RummaGEO, )

Study: GSE196012
Link: https://rummageo.com/term-search?q=GSE196012
Set type: gene perturbation
Association: gene-gene perturbation associations by differential expression of genes across RNA-seq samples from NCBI GEO
Measurement: gene expression by RNA-seq

Increased expression (24):
- CACNA1H (calcium voltage-gated channel subunit alpha1 H)
- PALM (paralemmin)
- LRTM2 (leucine rich repeat transmembrane protein 2)
- EMP2 (epithelial membrane protein 2)
- KCNA4 (potassium voltage-gated channel subfamily A member 4)
- COL4A3 (collagen type IV alpha 3 chain)
- RARG (retinoic acid receptor gamma)
- MEOX2 (mesenchyme homeobox 2)
- RASL10B (RAS like family 10 member B)
- LRRC66 (leucine rich repeat containing 66)
- CDH26 (cadherin 26)
- DLL3 (delta like canonical Notch ligand 3)
- VSIG10 (V-set and immunoglobulin domain containing 10)
- MXRA7 (matrix remodeling associated 7)
- LRRC9 (leucine rich repeat containing 9)
- CCDC3 (coiled-coil domain containing 3)
- CIB3 (calcium and integrin binding family member 3)
- PDE4A (phosphodiesterase 4A)
- EVC (EvC ciliary complex subunit 1)
- HS6ST2 (heparan sulfate 6-O-sulfotransferase 2)
- GABRB3 (gamma-aminobutyric acid type A receptor subunit beta3)
- TUT7 (terminal uridylyl transferase 7)
- NKX2-2 (NK2 homeobox 2)
- DKK3 (dickkopf Wnt signaling pathway inhibitor 3)
